doxycycline-5838
Homo sapiens, Harmonizome dataset CMAP Signatures of Differentially Expressed Genes for Small Molecules

Set type: small molecule perturbation
Association: gene-small molecule associations by differential expression of gene following small molecule perturbation
Measurement: gene expression by microarray

Increased expression (98):
- FSCN3 (fascin actin-bundling protein 3)
- SGK2 (serum/glucocorticoid regulated kinase 2)
- PHKG2 (phosphorylase kinase catalytic subunit gamma 2)
- PRF1 (perforin 1)
- NPY6RP (neuropeptide Y receptor Y6, pseudogene)
- BRWD1 (bromodomain and WD repeat domain containing 1)
- RPL13 (ribosomal protein L13)
- EXTL3 (exostosin like glycosyltransferase 3)
- ADGRF5 (adhesion G protein-coupled receptor F5)
- CES3 (carboxylesterase 3)
- TBC1D30 (TBC1 domain family member 30)
- KCNJ9 (potassium inwardly rectifying channel subfamily J member 9)
- GABARAPL1 (GABA type A receptor associated protein like 1)
- SIPA1L3 (signal induced proliferation associated 1 like 3)
- CDC25C (cell division cycle 25C)
- ABCA1 (ATP binding cassette subfamily A member 1)
- SCN3B (sodium voltage-gated channel beta subunit 3)
- PDE4DIP (phosphodiesterase 4D interacting protein)
- RAB3B (RAB3B, member RAS oncogene family)
- SLC16A5 (solute carrier family 16 member 5)
- CATSPERZ (catsper channel auxiliary subunit zeta)
- PPARD (peroxisome proliferator activated receptor delta)
- KMO (kynurenine 3-monooxygenase)
- RNASE2 (ribonuclease A family member 2)
- GHRH (growth hormone releasing hormone)
- RAB11B (RAB11B, member RAS oncogene family)
- JCAD (junctional cadherin 5 associated)
- TMEM132A (transmembrane protein 132A)
- NUCB1 (nucleobindin 1)
- L3MBTL1 (L3MBTL histone methyl-lysine binding protein 1)
- GTPBP4 (GTP binding protein 4)
- TSKU (tsukushi, small leucine rich proteoglycan)
- PLIN2 (perilipin 2)
- PLXDC1 (plexin domain containing 1)
- LLGL1 (LLGL scribble cell polarity complex component 1)
- STS (steroid sulfatase)
- SERPINI2 (serpin family I member 2)
- PRR7 (proline rich 7, synaptic)
- AKR1C1 (aldo-keto reductase family 1 member C1)
- TRIM48 (tripartite motif containing 48)
- WDTC1 (WD and tetratricopeptide repeats 1)
- SPTBN1 (spectrin beta, non-erythrocytic 1)
- YIPF4 (Yip1 domain family member 4)
- ZNF606 (zinc finger protein 606)
- MFGE8 (milk fat globule EGF and factor V/VIII domain containing)
- TRIM23 (tripartite motif containing 23)
- CHD7 (chromodomain helicase DNA binding protein 7)
- IL1RN (interleukin 1 receptor antagonist)
- MORC1 (MORC family CW-type zinc finger 1)
- PDE6B (phosphodiesterase 6B)
- XIAP (X-linked inhibitor of apoptosis)
- SSH3 (slingshot protein phosphatase 3)
- SCN9A (sodium voltage-gated channel alpha subunit 9)
- KCNQ2 (potassium voltage-gated channel subfamily Q member 2)
- MST1L (macrophage stimulating 1 like (pseudogene))
- ZNF362 (zinc finger protein 362)
- ARHGAP1 (Rho GTPase activating protein 1)
- YY1 (YY1 transcription factor)
- XAF1 (XIAP associated factor 1)
- GLP1R (glucagon like peptide 1 receptor)
- INPP5B (inositol polyphosphate-5-phosphatase B)
- SPACA9 (sperm acrosome associated 9)
- SLC17A5 (solute carrier family 17 member 5)
- SIRT3 (sirtuin 3)
- INPP5K (inositol polyphosphate-5-phosphatase K)
- SDC2 (syndecan 2)
- RGS7 (regulator of G protein signaling 7)
- LCK (LCK proto-oncogene, Src family tyrosine kinase)
- EGFR (epidermal growth factor receptor)
- ABCA3 (ATP binding cassette subfamily A member 3)
- SHMT1 (serine hydroxymethyltransferase 1)
- GM2A (ganglioside GM2 activator)
- PLCH2 (phospholipase C eta 2)
- ZNF324 (zinc finger protein 324)
- DHRS9 (dehydrogenase/reductase 9)
- TSPAN8 (tetraspanin 8)
- RUNX1 (RUNX family transcription factor 1)
- FYB1 (FYN binding protein 1)
- STAC (SH3 and cysteine rich domain)
- MVP (major vault protein)
- AMBRA1 (autophagy and beclin 1 regulator 1)
- ALDH1B1 (aldehyde dehydrogenase 1 family member B1)
- ZC3H7B (zinc finger CCCH-type containing 7B)
- CD86 (CD86 molecule)
- IKZF5 (IKAROS family zinc finger 5)
- IL6 (interleukin 6)
- BTC (betacellulin)
- DDX28 (DEAD-box helicase 28)
- STMN4 (stathmin 4)
- DTX2P1-UPK3BP1-PMS2P11 (DTX2P1-UPK3BP1-PMS2P11 readthrough, transcribed pseudogene)
- AGMAT (agmatinase (putative))
- SYT17 (synaptotagmin 17)
- PIK3IP1 (phosphoinositide-3-kinase interacting protein 1)
- TAF4B (TATA-box binding protein associated factor 4b)
- FZR1 (fizzy and cell division cycle 20 related 1)
- GLB1L2 (galactosidase beta 1 like 2)
- DOCK9 (dedicator of cytokinesis 9)
- ONECUT2 (one cut homeobox 2)

Decreased expression (99):
GRPR ENTPD5 DET1 PTGS2 TNFSF12 FAM53B TNRC6B ITGB2 CYP17A1 PGM3 NCS1 PACS1 CYP27B1 KIFC1 TRPM4 SOX12 IL17RB WDR18 COBL CARD8 ANG GMIP AKR1B1 ZNF426 MAP3K2
IFT54 LOC100286895 TMOD3 ORC2 ZNF8 PRRC1 UNKL EGLN2 ANKRD36 NCF2 ZBTB39 TRAPPC14 RPAP2 PTPN3 COQ6 PRKAA2 GPRASP3 HLA-J GABPA TSPYL2 CLCN5 CTSO ARL14 ZNF862 TNKS2
ARHGEF28 EDC3 MAD1L1 CDKL3 NSMF BAP1 PAQR6 ROBO1 NOL12 SCAMP5 ZNF385D MAP3K20 ARHGEF5 ANKZF1 WDR76 SLC8B1 DCAF16 RNF25 DNAL4 RPL13P5 EFNA4 IPPK JHY NR2C2 STBD1
TMEM186 ANAPC2 ZNF34 CIRSR ITPKC MTG1 CXCL3 NXPE3 TAP1 LHPP TKFC CDKN2AIP STEAP4 YIPF5 PPP2R2D TMEM212 CIAO3 PLCB3 KLF2 ELP3 HIVEP3 ERF ZNF197 ANXA2P3
